Organism: Homo sapiens
Source: Harmonizome dataset NIBR DRUG-seq U2OS MoA Box Gene Expression Profiles
Set type: drug perturbation
Association: gene-drug perturbation associations by differential expression of gene following drug perturbation
Measurement: gene expression by RNA-seq

Increased expression (13):
PPDPF, MCM4, PSMD12, SNRPB, UBB, GAPDH, RPL8, HSPB1, RHOG, BOP1, RPL18, TRMT112, CST3

Decreased expression (1):
LRRC37B

Gene list: AD-93-VC77_0.01uM
Dose=0.01uM, 4-(1-((1-Naphthyl)methyl)benzimidazole-2-ylthio)butyric acid, Known Chymase inhibitor targeting CMA1 (Novartis, 10270889)
Link: https://pubchem.ncbi.nlm.nih.gov/compound/10270889
